CPC001 HCC515 6H-clofarabine-10.0
Homo sapiens, Enrichr library LINCS L1000 Chem Pert

Set type: genes differentially expressed after treatment with a drug or compound
Resource: https://clue.io/

Up-regulated or higher (55):
- ADAMTS7 (ADAM metallopeptidase with thrombospondin type 1 motif 7)
- AFAP1 (actin filament associated protein 1)
- AMDHD2 (amidohydrolase domain containing 2)
- APOE (apolipoprotein E)
- AQP1 (aquaporin 1 (Colton blood group))
- ARHGAP33 (Rho GTPase activating protein 33)
- ARHGAP35 (Rho GTPase activating protein 35)
- ARID5B (AT-rich interaction domain 5B)
- ARL6IP1 (ARL6 interacting reticulophagy regulator 1)
- ART1 (ADP-ribosyltransferase 1)
- ASPH (aspartate beta-hydroxylase)
- ATP11A (ATPase phospholipid transporting 11A)
- ATP2B1 (ATPase plasma membrane Ca2+ transporting 1)
- ATP2B3 (ATPase plasma membrane Ca2+ transporting 3)
- ATP5F1D (ATP synthase F1 subunit delta)
- BAHCC1 (BAH domain and coiled-coil containing 1)
- BCLAF1 (BCL2 associated transcription factor 1)
- C11orf71 (chromosome 11 open reading frame 71)
- CACNA1I (calcium voltage-gated channel subunit alpha1 I)
- CALU (calumenin)
- CAPN10 (calpain 10)
- CCDC25 (coiled-coil domain containing 25)
- CCDC59 (coiled-coil domain containing 59)
- CCR9 (C-C motif chemokine receptor 9)
- CHD8 (chromodomain helicase DNA binding protein 8)
- CSF3R (colony stimulating factor 3 receptor)
- CTDNEP1 (CTD nuclear envelope phosphatase 1)
- CYB561 (cytochrome b561)
- DDX17 (DEAD-box helicase 17)
- EDEM3 (ER degradation enhancing alpha-mannosidase like protein 3)
- EN1 (engrailed homeobox 1)
- FGF5 (fibroblast growth factor 5)
- GINS2 (GINS complex subunit 2)
- GLP2R (glucagon like peptide 2 receptor)
- GPR107 (G protein-coupled receptor 107)
- HNF4G (hepatocyte nuclear factor 4 gamma)
- HNRNPAB (heterogeneous nuclear ribonucleoprotein A/B)
- ITGB3BP (integrin subunit beta 3 binding protein)
- JPT2 (Jupiter microtubule associated homolog 2)
- LAP3 (leucine aminopeptidase 3)
- MYOZ2 (myozenin 2)
- NABP1 (nucleic acid binding protein 1)
- NOS3 (nitric oxide synthase 3)
- PLXNA1 (plexin A1)
- PRCP (prolylcarboxypeptidase)
- RAB11B (RAB11B, member RAS oncogene family)
- RFNG (RFNG O-fucosylpeptide 3-beta-N-acetylglucosaminyltransferase)
- SH3BP5 (SH3 domain binding protein 5)
- SLC22A1 (solute carrier family 22 member 1)
- SUB1 (SUB1 regulator of transcription)
- SYK (spleen associated tyrosine kinase)
- TCERG1 (transcription elongation regulator 1)
- UFM1 (ubiquitin fold modifier 1)
- UTP14A (UTP14A small subunit processome component)
- ZW10 (zw10 kinetochore protein)

Down-regulated or lower (54):
ACTL7A, ADCY9, ADRA1A, ALDH9A1, ALDOA, ANGPT2, AP3S2, ATP8B2, BMAL1, CASKIN2, CCL17, CHRNA5, CLEC1B, COPS8, CRYGC, DAXX, DIMT1, DUSP1, ERG28, FEV, GATA3, GBE1, GFPT1, GNL3L, IDUA,
IGHM, IL16, INF2, ING1, IQCH, KAZN, LAMB4, NRIP2, NRIP3, ODR4, OPRM1, OXCT1, P4HA2, PAH, PIK3C2B, PKLR, PPID, PRUNE1, PSG3, PSMD2, RASA1, RREB1, SLC26A1, SYNRG, TFDP1,
TGM1, TGM2, TMT1A, ZWINT
